Organism: Homo sapiens
Source: CM4AI KOLF21J CRISPRi Gene Perturbation Atlas, Harmonizome

Up-regulated genes (216):
ABCA4 ACP2 ACR ADAMTSL5 ALAS2 ANGPTL3 ANP32D AQP1 ASB5 ASTL AVPR1B BAHCC1 BBC3 BMP5 C11orf91 C1orf141 C1orf146 C5orf52 C9orf57 CALHM2 CATSPERH CBY2 CCDC198 CCN2 CCR1
CCT6A CD28 CD5L CD96 CELF6 CETP CHRM4 CIRSR CLEC9A COPZ2 CPB2 CPED1 CPSF4L CREB3L3 CST1 CTAGE1 CTSH CYP4A11 CYP4B1 CYP4F12 DBH DLX3 DMBX1 DMP1 DNAJA1
DRC7 ECHDC2 ECM1 EDDM3A EID3 ELANE EPX EVI2A FAM43A FBXO39 FCER2 FGF21 FGR FOXS1 FRRS1L GARIN1A GCM1 GCNT3 GH1 GLYAT GMNC GOLGA8N GPR150 GPR33 GRIA2
GRID2 GTSF1 H4C3 HAO2 HIF1A HK3 HRH1 HS3ST6 HYOU1 IFT80 IL23R IL40 IP6K3 IRF2BP2 ISLR JDP2 KCNA1 KCNA2 KCNA6 KCNH3 KCNJ8 KISS1 KLF2 KLHL35 KLK12
KLK5 KLK6 KRT222 LBX2 LCN2 LIMS1 LOC124906892 LSP1 MADCAM1 MBNL3 MOB3A MOBP MRPS33 MS4A12 MS4A6A MYBPHL MYL10 MYO1G MYO9B MYSM1 NAP1L1 NCBP2L NDUFB7 NFYB NLRP14
NME5 NMUR1 NOPCHAP1 NPIPB8 NPR3 NQO1 NTPCR NUDCD2 NWD1 NYAP2 OLIG3 OPRL1 OR2I1 OR51I2 OR6J1 OVCH2 P2RX1 P2RY6 PABPC1L2B PARP3 PCDHB8 PLA2G4D POU2F2 PRDM1 PRH2
PRR18 RAP1B RBM20 RHBDL3 RIIAD1 RPL22 RPL3 RPS8 RRAD RYR2 SEC14L3 SEL1L2 SERPINA11 SHOC1 SHOX2 SLC17A8 SLC22A1 SLC22A10 SLC22A8 SLC25A31 SLC26A9 SLC2A2 SLC5A1 SMIM23 SPACA3
SPATA22 SPEM3 SPINT4 SPMIP3 SPRR2E SYTL5 TACSTD2 TAL2 TAS2R1 TAS2R46 TCAF2 TEX12 TEX19 TEX35 TFAP2D TMA7B TMCO2 TMEM52B TMIGD2 TMPRSS15 TNFRSF13B TNFRSF14 TNR TPH1 TPPP
TRIM39 TSLP TTC36 TTI1 TXNDC8 UPK3BL2 WDR87 ZC3H12B ZDHHC21 ZFAND4 ZNF485 ZNF570 ZNF621 ZNF770 ZNF829 ZNF850

Silenced gene: RASSF10
